Organism: Homo sapiens
Source: Enrichr library L1000 Kinase and GPCR Perturbations
Set type: genes differentially expressed after knockdown, knockout, mutation or overexpression of the named gene
Resource: https://clue.io/

Up-regulated or higher (300):
AAK1, AAMDC, ACADSB, ACBD4, ADAM2, ADAM3A, AGPAT3, AGRP, AKAP3, AMBRA1, AMELY, AMOT, ANKFY1, ANKMY1, ANKRD26, AP5Z1, APBB3, APOBEC1, APOC1, ARF1, ARFGAP1, ARHGEF12, ARK2N, ASAP2, ASIC3,
ATG5, ATG9A, ATP12A, ATRX, ATXN3, AVPR2, BCAR3, BCO1, BET1L, BLMH, C10orf95, C1orf50, C2CD2L, CABIN1, CACNG1, CARD8, CCIN, CCNT2, CD2AP, CDK6, CDX1, CGGBP1, CHRD, CILK1, CMKLR2,
COASY, COPA, COX10, CRCP, CREBZF, CRNKL1, CSNK1G2, CSNK2A1, CSTA, CWC25, DDA1, DDR1-DT, DEF6, DHRS2, DHX29, DNAAF1, DNM2, DSTNP2, DTNA, DYRK3, EDN2, EGLN2, EIF2B4, EIF5A, EIPR1,
EPHB3, EXTL1, FAM174B, FBXL8, FBXO24, FBXO40, FDFT1, FIBP, FLJ20712, FOXB1, FUT7, GABPA, GABRG2, GDNF, GLP2R, GNB5, GNL3L, GPAA1, GPR12, GPR161, GREB1L, GRIN2C, GSTM2, GSTZ1, GTF2F2,
GTF2H4, GTF3C4, GVINP1, H2AC18, H6PD, HCG26, HDAC6, HERC6, HIC2, HLA-DMA, HLA-G, HMGCR, HNF4A, HOXD9, HRH2, HS6ST1, IER5, IL7, ILF3, IREB2, ISCA1, ITFG2, ITGA9, KCNQ3, KDM2A,
KIF1C, KIR2DL2, KLF17P1, KREMEN2, KRT38, KRT85, LIG4, LINC00115, LOC100130331, LOC100130741, LOC100287590, LOC220077, LOC647070, LPCAT4, LRRC36, LSS, LTBP2, MAP2K2, MAP2K7, MAP3K13, MAP3K14, MAP3K3, MAPK1IP1L, MAPKAPK5, MATN1,
MATN3, MAU2, MBTPS1, MINDY2, MOK, MORF4L1, MPI, MRNIP, MRPS16, MSH3, MTMR12, MTRF1, MUC3B, MYEF2, MYH6, MYL5, MYO10, MZF1, NEURL1, NIPBL, NKX2-5, NPHS2, NR2C2, NR2F6, NRIP2,
OSBPL7, OXCT1, OXSR1, P2RX3, PCNX1, PDAP1, PECAM1, PEX1, PEX11A, PEX3, PGK2, PHKA2, PIN1P1, PKNOX2, PLCH1, PLCH2, PLEKHA4, PMS2P2, PMS2P3, PMS2P5, PNRC1, POLR1HASP, POLR2E, PPARA, PPARG,
PPIAL4A, PPIEL, PPM1F, PPP6C, PRSS23, PSD4, PSMD12, PTGDR, PTPN21, PVT1, R3HDM4, RAB7A, RALGDS, RALY, RECQL5, RELA, RFC2, RFPL2, RIN3, RNF170, RNF31, RNPS1, RPL35A, RRAS, SAT1,
SBNO2, SERBP1, SFI1, SHH, SIGMAR1, SKAP2, SLC12A4, SLC25A10, SLC2A1, SLC39A9, SLC49A3, SLC8A1, SLC8B1, SLCO1A2, SNTG2, SOS2, SPACA1, SPATA1, SPINK4, SPPL2B, SPTLC2, SRPK3, SRSF10, STAT5A, STEAP4,
STUM, STXBP3, SUSD5, SYNGR4, TAF7L, TBC1D29P, TBX1, TBX5, TCP10L, TFAP2B, THEMIS2, THTPA, TLE5, TMEM135, TMEM185B, TNFRSF1B, TNN, TNR, TP53, TRAPPC6A, TRIM15, TRIM3, TSC2, TTC39A, TUBA3C,
TUBG2, UBA7, UBE2G2, UBP1, UBXN6, UCP3, UNKL, USE1, USP9X, VPS53, WIZ, XAB2, XAF1, XYLT2, ZDHHC3, ZFP64, ZFX, ZIC4, ZNF197, ZNF257, ZNF609, ZNF710, ZNF76, ZNHIT1, ZSWIM1

Down-regulated or lower (300):
AARSD1, ABCC10, ABCG5, ABT1, ACAT1, ACTG1, ADAMTSL4, ADCY8, ADCY9, ADGRG6, ADH1A, AFF4, ANAPC1, AP1B1, AP3S1, ARHGEF6, ARID1A, ARMCX4, ARNT2, AVPR1A, AZU1, BCL2, BEGAIN, BLCAP, BMS1,
BMX, C1orf105, CA5A, CAD, CAPN6, CASK, CASR, CBX5, CCAR2, CCDC59, CCR8, CD248, CD33, CD52, CDC27, CDC34, CDK13, CENPC, CHRNB3, CHRND, CKS1B, CLEC1A, CLPS, CMA1, COA3,
COPG2IT1, CRHR1, CRP, CRYZ, CSAD, CSRP1, CTLA4, CYP2C19, CYP7B1, DCAF8, DCHS2, DDX1, DDX47, DENND6B, DGAT1, DKFZP434A062, DLEU2, DNA2, DNAH2, DNAJB14, DNAJC8, DNMT1, DPH2, DST, DUSP13B,
EDA2R, EGLN3, EMILIN2, EPAS1, ERCC3, EXO5, FABP2, FAM193A, FAM50B, FANCL, FBXO22, FBXO9, FNTA, FOXL1, GAL, GAS8-AS1, GCHFR, GDF11, GLI2, GLMN, GLRX, GMNN, GNAI3, GNS, GPATCH4,
GPR137B, GPR63, GPR75, GSN-AS1, GSTA1, GTF2H2B, H4C7, HACD3, HMGB1, HOXB8, HOXD13, HTR1D, ICAM2, ICMT, IER3, IFT38, IGF2BP3, IGSF9B, INE1, INSL5, INTS7, IST1, IVD, JPH2, KCND1,
KDM4A, KIAA0408, KIAA0509, KLHDC4, KLHL18, KLHL29, KNTC1, KRT7, KRT83, LAPTM5, LDLRAD4, LEFTY2, LOC282997, LOC441601, LSG1, LTA, MAB21L4, MAGEC3, MAIP1, MAK16, MANBA, MAP3K4, MASP1, MCM2, MCM3,
MCTP1, MECOM, MIA2, MICU1, MIER2, MLLT1, MOCS1, MROH7, MRPS14, MTA1, MUM1, MYCN, MYNN, NCAPD2, NEK4, NET1, NHERF4, NHLH1, NOL9, NOP14, NOP16, NPBWR2, NPTX2, NRDE2, NRL,
NRP2, NRXN3, NSL1, NT5DC3, NTN1, NUDT1, NUDT7, NUP54, NUP88, OBSCN, ODAD2, OLA1, PANK2, PARVB, PAX8, PCBP2, PCCB, PDCD1, PDCD11, PDGFB, PDK2, PDS5A, PGAM2, PHEX, PHF20L1,
PIKFYVE, PJA2, PLEKHG6, PLOD2, PLXDC1, POLR2H, POP1, PPIA, PRDM4, PRM1, PRX, PSMD14, PSMD2, PTGER1, PTGS2, PXN, R3HDM1, RAB30, RAB3GAP2, RAD51, RBM34, RGCC, RGN, RMDN3, RMI1,
RND3, RNF185, ROM1, RPL19, RPL23A, RPL27, RPL30, RPL5, RPLP0, RPLP1, RPS23, RPS27, RRP12, RRP8, RUFY3, S1PR2, SAA3P, SAXO6, SCN1B, SDHB, SECISBP2, SENP3, SERPINE1, SIK3, SIRT4,
SLC3A1, SLC5A6, SMARCA4, SMCHD1, SMUG1, SNRPB2, SNX1, SNX13, SPP2, SS18, ST7, ST8SIA2, ST8SIA5, STAMBP, STARD8, TACR3, TAS2R7, TCF12, TCN2, THRB, THUMPD2, TIMCC, TMEM35A, TNXB, TPT1,
TRAPPC14, TRPC2, TTC21B, TTC9, TUBGCP3, TUFM, TUSC3, TXNRD1, UBAP2L, UBE2A, USP47, UTP25, VIM, XPA, XRCC5, ZBP1, ZBTB39, ZC3H14, ZDHHC13, ZFHX3, ZHX3, ZMAT5, ZMYM6, ZNF318, ZNF35

Gene list: RPS6KA5 knockdown 96h HCC515
